Gene list: CPC008 HT29 6H-ncgc00182357-01-10.0
Species: Homo sapiens
Database: Enrichr library LINCS L1000 Chem Pert
Set type: genes differentially expressed after treatment with a drug or compound
Resource: https://clue.io/

Up-regulated or higher (49):
- C1QA (complement C1q A chain)
- SYNGR3 (synaptogyrin 3)
- CEP290 (centrosomal protein 290)
- RPL31 (ribosomal protein L31)
- ALDOB (aldolase, fructose-bisphosphate B)
- KANSL1L (KAT8 regulatory NSL complex subunit 1 like)
- EIF6 (eukaryotic translation initiation factor 6)
- STUM (stum, mechanosensory transduction mediator homolog)
- GNA11 (G protein subunit alpha 11)
- ARHGAP28 (Rho GTPase activating protein 28)
- C11ORF48
- PAIP1 (poly(A) binding protein interacting protein 1)
- CUL5 (cullin 5)
- IL21R (interleukin 21 receptor)
- EPHA3 (EPH receptor A3)
- APBB2 (amyloid beta precursor protein binding family B member 2)
- SMC1A (structural maintenance of chromosomes 1A)
- CEP97 (centrosomal protein 97)
- USP14 (ubiquitin specific peptidase 14)
- CD81 (CD81 molecule)
- HOXA11 (homeobox A11)
- CEP68 (centrosomal protein 68)
- PODNL1 (podocan like 1)
- PTK2B (protein tyrosine kinase 2 beta)
- P4HTM (prolyl 4-hydroxylase, transmembrane)
- CRBN (cereblon)
- B3GALT1 (beta-1,3-galactosyltransferase 1)
- ACAA2 (acetyl-CoA acyltransferase 2)
- ERLIN1 (ER lipid raft associated 1)
- PHGDH (phosphoglycerate dehydrogenase)
- RENBP (renin binding protein)
- MIA2 (MIA SH3 domain ER export factor 2)
- AMZ2 (archaelysin family metallopeptidase 2)
- BAZ2A (bromodomain adjacent to zinc finger domain 2A)
- EPS8L1 (EPS8 signaling adaptor L1)
- ABCE1 (ATP binding cassette subfamily E member 1)
- SH3BP5 (SH3 domain binding protein 5)
- BBS4 (Bardet-Biedl syndrome 4)
- ERGIC3 (ERGIC and golgi 3)
- DTL (denticleless E3 ubiquitin protein ligase adapter)
- EP300 (EP300 lysine acetyltransferase)
- ENSA (endosulfine alpha)
- SLC22A1 (solute carrier family 22 member 1)
- CLN3 (CLN3 lysosomal/endosomal transmembrane protein, battenin)
- ANKRD12 (ankyrin repeat domain 12)
- NR0B1 (nuclear receptor subfamily 0 group B member 1)
- CLU (clusterin)
- NR0B2 (nuclear receptor subfamily 0 group B member 2)
- AHNAK (AHNAK nucleoprotein)

Down-regulated or lower (29):
AKR1C1, AURKA, BIRC3, BRD4, CAMK2B, CCDC40, CCDC81, CTTN, DTX2, FMO2, GABBR2, GAPDH, HIP1R, HTR2C, ITGA7, KRT31, MAPKAPK2, MTCL1, NOS3, NPRL2, NUS1P3, OXA1L, RECK, TAX1BP1, TRIB1,
UBR5, ZNF821, ZNHIT3, ZNHIT6
